Organism: Homo sapiens
Source: CM4AI KOLF21J CRISPRi Gene Perturbation Atlas, Harmonizome

Up-regulated genes (265):
ABI3BP ACER1 ADAM2 ADORA1 ADTRP AGR2 AGR3 AGXT2 ALOX5AP ANGPTL4 ANGPTL6 ANKRD33 ANKRD45 APOBEC3A ARHGAP40 ASB9 ASCC1 ATF7IP2 AVP B3GALT2 BAIAP3 BCAP29 C12orf57 C19orf47 C19orf67
C1QL3 C1QTNF9B C7 CAPN11 CAPN12 CASP8AP2 CATSPERZ CCDC3 CCN6 CCNG2 CD19 CD33 CD8A CDC20B CDH5 CEP295NL CHRM4 CHRNG CHTF8 CIMIP6 CITED1 CLDN14 CLDN9 CLEC4F CLEC6A
CLPTM1 COG2 COL17A1 CRYGD CST2 CSTL1 CTIF CTSW CTSZ CWH43 DAO DAPP1 DEPTOR DHH DOK2 DPPA3 DPRX DRICH1 DSC1 DUXB EIF1AX ENAH EPGN ERFL ERVW-1
ETV7 FAM163A FGD2 FGF10 FIMP1 FKBP1A FLRT3 FOXP1 FSHR GABRR2 GATA1 GCOM1 GCSAML GDF9 GIPC3 GJB4 GLYATL3 GM2A GNAT1 GOLGA6A GOLGA8S GPR17 GPR179 GPR33 GRIA2
GRIP2 GSTT2 GUSB H2AC1 H4C15 HCRTR2 HIBCH HK3 HNRNPUL1 HORMAD1 IFI16 IL1R1 IL2RA IL5 IRX4 JAM2 KCNE4 KCNJ4 KCNK18 KCNMA1 KCNU1 KDM4A KIF13A KNG1 LCN1
LCN10 LMOD3 LOC124906892 LRG1 LRRC2 LRRC43 MAB21L1 MAJIN MCRIP1 MEI1 MEOX1 MFAP5 MICOS13 MINAR2 MINDY4B MRPL44 MS4A15 MSX2 MT1M MTCL2 MUC1 MUC13 MYL9 MYO1G MYO3B
MYOCOS NAT2 NECTIN4 NELFA NELL1 NLRP7 NMUR2 NPAP1 NPIPA5 NPNT NRTN NUPR1 NUTM2E OLIG1 OR13A1 OR2A14 OR51B5 OR52E5 OR8D4 OR9Q1 PCDHA7 PCDHGB7 PCLAF PELO PHOSPHO1
PKD2L1 PLK5 PLPP3 PMP2 PNLIPRP2 PNMA5 PON1 PPBP PPT2 PPY PRELID3A PRMT8 PSCA PSD2 PTGDR PXT1 RAB1A RASA4 RFX6 RGS11 RIC3 ROPN1L RORC RP1 RPL27
RSPO1 SALL3 SALL4 SCNN1D SEPTIN14 SERAC1 SERP1 SERPINB2 SERPINB8 SH2D1B SLC22A24 SLC26A7 SLC2A2 SLC2A9 SLC5A1 SLC61A1 SLC6A2 SMAD1 SMIM17 SMIM23 SMPX SNAI2 SOWAHB SPACA9 SPAG6
SPHKAP SPNS2 ST6GALNAC2 SUN3 TAF9B TAS2R13 TEX52 THUMPD2 TIGIT TLE7 TLR2 TMA7B TMEM233 TMEM255A TMEM260 TMEM52B TNFRSF18 TOR1B TRAPPC3L TRIM50 TRIM77 TRPM6 TTC16 UBE2L6 UMODL1
USB1 UTS2R VAMP2 VCX WARS2 WIPI2 ZBTB39 ZBTB44 ZC3H12D ZDHHC2 ZDHHC24 ZDHHC9 ZG16B ZNF503 ZNF717

Silenced gene: ZNF561
